Organism: Homo sapiens
Source: BioGRID ORCS
Library: Human CRISPR Library v.1.1 (CRISPRn, knockout, Cas9)
Format: Pool, negative selection
Genes scored: 17995
Analysis: BAGEL
Hit criterion: Score.1 (Bayes Factor) > 0.0
Study: Behan FM (2019), PMID 30971826

Hits (1564):
MED11 MCM7 MAD2L1 LYRM4 LSM3 LONP1 LCE1E KIF23 KIF11 IARS1 HSPA9 HSPA8 HNRNPL HMGCS1 H2BC7 HEATR1 GTPBP4 GTF2E1 GSPT1 GPX4 RACK1 GINS1 FDXR FAU FAM86B1
ESPL1 ERH ERCC3 EPRS1 EIF4A3 EIF2B2 EIF1AX EEF2 EEF1A1 DTL DHDDS DARS1 DAD1 CTDP1 CSNK1A1 CSE1L CPSF3 COPS5 COPB2 CHMP4B CDT1 CDK1 CDC27 CDC16 CCNA2
SPOUT1 BCL2L2-PABPN1 AURKB ATP6V0D1 ATP6V0C ARL2 ALG1L1P ALG1 ACTR10 ABCE1 YRDC XRCC6 VPS25 VCP USP39 UBL5 UBIAD1 UBE2M UBE2I UBA52 TUBGCP4 TOP2A SRSF3 SRP54 SRP19
SOD1 SNUPN SNRPG SNRPF SNRPE SNRPD3 SNRPD1 SNRPA1 SMU1 PRELID3B SF3B5 SF3B3 SF3A3 SF1 SEH1L SBDS SARS1 SACM1L RUVBL2 RSL24D1 RPSA RPS8 RPS7 RPS4X RPS3
RPS29 RPS28 RPS21 RPS20 RPS19 RPS18 RPS15A RPS15 RPS14 RPS12 RPS11 RPL7A RPL7 RPL5 RPL37A RPL34 RPL32 RPL31 RPL30 RPL3 RPL26 RPL24 RPL23A RPL23 RPL21
RPL19 RPL18A RPL17 RPL15 RPL13 RPL12 RPL11 RPA3 RGPD6 RBX1 RBMX RAN PUF60 PSMB3 PSMA6 PRPF38A PRPF31 PRPF19 PRMT1 PRELID1 PPWD1 PPIL2 POLR3B POLR2K POLR2F
POLR2B POLR2A POLD1 PLK1 PHB2 NUP88 NUBP1 NPIPA5 SNU13 NEDD8 CIAO3 NAPG NAA50 NAA38 EIF4E GTF2E2 CKAP5 TUBGCP3 THOC2 PCBP2 RRM1 IDH3A WDR33 UXT RPL27A
CCNK ICE1 RPS23 NVL ARIH1 ACTR2 SRSF2 RHEB FDX2 SUPT6H NOP58 MARS1 DNAJC9 ATP2A2 POP1 SIN3A CENPM EIF5A MAT2A CAPZB AARS1 TUBA1B PSMD11 DNM2 UFD1
RPLP1 NUTF2 COPS8 ABCB7 MED4 ATP6V1A EIF3A CHEK1 NSF SRSF7 GPN2 EIF3D BIRC5 NUS1 WDR43 TRMT112 SUPT5H SUPT16H SF3B6 ATP6V1B2 KANSL2 UPF1 OGT EFL1 RPP21
H2BC3 SEC13 PHB1 ANAPC10 NUP160 KARS1 NAA15 ILF3 DKC1 MCM3AP CDC7 SRBD1 PELO GMPPB GRB2 POLR3A EIF3B TTC27 PSMG4 RANGAP1 LAS1L TBCB DDX54 U2AF1 XAB2
POLR1F PSMB4 CRNKL1 EIF3F TINF2 PSMA2 RBBP5 PCID2 WEE1 MED6 RAC1 ELL PPP1R8 ALG2 DBR1 ZBTB35 CENPA MDN1 UPF2 GINS4 PABPN1 RBM14 MAK16 CENPK CARS1
THOC5 RBM25 DDB1 RPL36 CDK9 MCM2 DTYMK CLP1 CDC42 LSM5 GINS2 RCC1 PRPF38B COPS6 PRC1 MFAP1 NUF2 PCNA NUP133 TSLIG1 USPL1 NOP56 MAD2L2 SNRPB PFDN6
PPP1R12A NCAPG NDUFC2-KCTD14 PES1 ERCC2 PSMD3 CDC23 MED20 TIPARP YAP1 TRNT1 COPS2 POLR2C PRKRA WDR77 ATR SKIC8 SNW1 BCL2L1 SMC4 NOP16 SART3 ORC6 ELAC2 COPB1
HCFC1 TRAPPC8 TRMT5 RRN3 COPG1 ANAPC1 UBTF MCM5 EXOSC9 NAT10 MYC DHX37 CNOT3 LUC7L3 FANCI GPKOW EIF6 SPC24 PPIL4 PSMB5 IGBP1 TFIP11 CPSF2 INTS7 SEM1
YARS1 FARSB BMS1 RIOK2 RPF2 PRPF40A PGAM4 NCAPG2 CCT8 LTV1 MCM4 PDPK1 DNAAF10 KIN TPR ARPC4 TAF6 CIAO2B LSM2 HNRNPK SLC25A3 TOP3A PSMA7 XRCC5 POLR2G
NIFK WDR3 RRS1 NARS1 LRR1 INTS9 GTF2B YBX1 SMC5 RPLP2 MFN2 POLR3K PKMYT1 COPZ1 DDX21 DONSON SNRNP25 INTS11 CDC123 NCBP2 DDX56 RPLP0 RPL8 HJURP ADSL
BRIX1 TPX2 TNPO3 H3C13 ECD TBC1D10B CCT3 SAE1 THOC3 RPS16 BUB3 CHMP2A ATP6V1E1 WDR12 WDR75 RFC5 RSL1D1 QARS1 EIF2B4 MED22 AFG3L2 FBXO5 TP53RK TFDP1 TERF1
FBXO42 DDX18 DHX15 TBL3 FANCD2 PCYT1A PPP4C SPCS3 GTF2A2 PRIM1 PSMG2 PSMC3 ELOB UTP25 AAMP IPO11 DDX5 RPP38 POP5 MED31 SNAPC3 IMP4 RPL13A TARDBP CDC20
GOLGA6A RPL38 PSMA3 SPC25 RPS5 POLR2D RPL7L1 RPL10A KAT8 SYF2 TSR2 ELP1 METTL16 NCBP1 MPHOSPH10 XRN1 VCY MMS19 RPN1 GNL3 TXNL4B SNRPD2 RBBP8 UTP6 RPA2
AQR PRPF8 TMED10 PSMD12 NAPA LAMTOR3 RRP9 DUT TONSL TOE1 MCM6 TIMM23 EXOSC3 NEDD1 SMC6 DDOST NLE1 EIF2B5 SF3B2 PYROXD1 WDR1 ENY2 MZT1 KRR1 PREB
POLA2 RPL6 SDE2 INCENP MED28 H2AC14 RIOK1 CENPW PMF1-BGLAP VPS37A SRSF1 SNRNP27 PNO1 TARS1 VARS1 TBCD EIF2S3 EGFR LARS1 CDC45 U2AF2 XRN2 RPL28 HDAC3 ZNHIT2
LIN52 ATP6V1C1 DHX38 RNF20 LSM4 POLR2H HYPK PGGT1B RBM17 ALG11 NSL1 IKBKG ISG20L2 EXOSC2 ATP6V1H PSMA1 HNRNPU DDX47 POLR3E USP17L5 KPNB1 EWSR1 AKIRIN2 GRPEL1 DPH3
MASTL FAAP24 SNF8 ZNF830 NUP155 DDX49 TUBB DNAJA3 PRMT5 SDAD1 ZPR1 BCLAF1 COPA NCAPH2 PSMB2 FTH1 DNTTIP2 BRF1 SDHC SMG1 DDX20 DIMT1 PHAX FMC1-LUC7L2 VPS28
TICRR RTF2 UTP15 LSM7 PAFAH1B1 CDC5L CDK11A ZNF335 TUBG1 AFG2B MEPCE EIF3E HMGCR OSGEP THG1L TSG101 NGDN CINP NUP43 PDCD7 NOL6 ALG14 TOMM22 SRSF11 MED27
NRDE2 RCL1 IMP3 SENP6 CSNK2B PWP2 RRP15 NAA20 EFTUD2 PSMB7 NUDC DHX16 BYSL ELP3 PRAMEF6 SYMPK GPN1 NUCLEOLIN NIP7 HNRNPC RPS24 RPL18 SF3B4 ISCU RPS9
URI1 TXNL4A SF3A1 RNMT RABGGTB PSMC6 PPP1CB POLR1C NUDT21 FECH FARSA EIF2B3 DDX10 CENPN VPS18 TUT1 RACGAP1 POLR2L PPP1R10 ZFX UROD ORC1 PSMD2 GABPA GARS1
CDC37 RRM2 SSU72 GUK1 RPP25L GGPS1 PSMD14 SS18L2 SLC35B1 GTF3C5 MT1E PTPN11 THOC1 UTP20 PSMD7 EIF3I TRAPPC3 PSMA4 TAF10 DNAJC11 TRAPPC11 POLR1B VIRMA RPS27A PRDX1
YJU2 SKA1 ARF4 EIF3G CCT6A ABT1 RPA1 CFLAR ZNF207 ESS2 PFDN2 SEC61G RFC3 DYNC1H1 UBA1 CENPE EIF3CL HINFP POLR3F SPDL1 NOL7 NOL10 NRF1 CENPL TAF12
H2AC17 NUP214 RBM19 NSA2 POLE FCF1 STAMBP DLST TIMELESS ANKLE2 STRIP1 DDX59 FERMT2 COPE ARMC7 FCGR1BP DSN1 POLR2I VRK1 MAP3K7 DDX27 PPP1R2 DHX8 GPS1 TOPBP1
ANAPC5 NOL9 TOP1 FNTA GTF3C2 CUL3 DDX6 TRA2B SRRT DYNC1I2 PRPF18 RPS13 EXOC3 CRCP MOB4 UBB CSTF3 ELP4 RPL4 RAD51 IPO13 MTREX EIF2S2 WARS1 POLE2
H2BC9 H2BC4 ATP6V1D TTC1 MTOR ARID2 SMC2 CEP192 TUBGCP2 WDR48 MRPL34 SSRP1 PSMD1 PSMA5 AATF HTATSF1 HAUS4 BAP1 RABGGTA COPS4 MED30 DOHH RPL14 OPA1 CHMP6
WDR82 GMPS PAK1IP1 BUD23 MED18 TAF1B BRD4 PSMD4 PLGLB2 UBAP1 POLR2E BUB1B HARS1 ANAPC4 BRF2 PGD ARCN1 PLK4 GTF3C4 UBE2D3 SNAPC4 PSMG3 LIN9 BET1 TOMM40
WDR70 CCNH RPAP1 RHOQ EFR3A SAP30BP PSMB6 TUBGCP6 DR1 CHAF1B ILF2 CLNS1A WDR36 RBBP6 CDK7 MRGBP PPAN ELP5 RPL22 MCM10 MAGOH ADSS2 RPS2 GBF1 SRPRB
HAUS7 RNF113A HAUS6 EXOSC6 H3C14 U2SURP AHCTF1 RPL36A EIF2S1 PDRG1 CDC73 CHERP LSM11 PTPA NUP50 SRPRA SMARCB1 PIK3R4 TIMM13 BRPF1 USP8 NKAP PPP1R15B NCAPD3 NOC2L
BCAP31 MAX KCMF1 DCLRE1B POLR2M MED26 DHX33 MPHOSPH8 SAMM50 RFC2 INTS4 RPL35 MBTPS1 DGCR8 DCP2 LCE1F CWC22 SFPQ USP1 MTBP ALYREF SNRNP70 PMF1 ATP6V1G1 WDHD1
RFC4 ATP6V0B CPSF6 SF3A2 SCD ATP6AP2 NUDT4 BUD31 CCT7 WDR18 MVK ZZZ3 KRTAP9-4 RPS6 CXXC1 TRRAP CHAF1A INTS2 SPCS2 YY1 PSMD13 WBP11 ACTL6A GTF2H2C PPP2R1A
DNM1L POLR3C CDC26 ARPC2 SUDS3 YAE1 SRP68 ACTR6 PSMC1 TUBA1C SCFD1 NDOR1 VPS16 DHFR NELFCD MIS12 TRAPPC1 NPLOC4 STRAP RELA LCE2A SPRTN DNAJC17 VPS26A SAP18
RNF31 ZNF407 CHMP7 EIF4A1 SYS1 CCT5 NUBP2 ASH2L RBBP4 ANAPC2 GTF3C1 SON DPAGT1 CCNL1 UBE2N ELOC LAMTOR2 RAE1 TXN NUP93 RINT1 KRTAP5-10 RPL27 RNF103-CHMP3 DDX39B
CCT2 DMAP1 SCYL1 CHMP3 DHFR2 BCAS2 PCF11 MYBL2 POLD3 RPN2 ATP1A1 PAF1 MED17 PRPF4 YKT6 KRTAP4-2 NHP2 MYBBP1A FAM32A ATRIP DROSHA SRF NHLRC2 PLRG1 ZC3H8
GAK ZNF574 UBA2 GOSR2 PFDN5 TOMM20 ETF1 RAMAC WDR25 MCRS1 RANBP2 FANCM SDHB PPP1R7 GGTLC2 MMS22L GEMIN4 GOLT1B CMPK1 NUMA1 RAD1 TANGO6 MARK2 DEXI NMD3
RPAP3 CTCF TIPRL NRBP1 ATXN10 SLC39A7 CTNNBL1 POLA1 EXOSC5 ARFRP1 NSMCE3 SLC25A51 COXFA4 DCTN2 PSMC4 TAF2 MED9 CFDP1 DIS3 RTCB CLEC18B MED29 ERVW-1 IPPK UTP4
AHCY UTP11 CCDC59 IFITM3 NUP205 AFG2A EXOSC8 EEF1B2 RBM33 RNPC3 UTP18 GEMIN7 EXOSC7 TEX10 TRAPPC5 CTR9 TPRKB ATP5MG CUL4B DNMT1 RRP1 GEMIN5 SNAPC1 UBE2S PPHLN1
KLF16 INTS8 RPF1 FSAF1 ACTR3 DSCR4 ZNG1A RAD17 SKA2 PELP1 SUPV3L1 ATP6V1F POP7 POTEJ GTF2H1 PAM16 RNGTT SMC1A EXOSC4 CCAR1 BOP1 DNAJC8 KNL1 GEMIN8 KRTAP5-6
TTK EIF5 ACTG1 RAB7A PMPCA NDUFAB1 WDR5 TRIAP1 WDR46 OSBP EIF4G2 SKP1 HMGA1 RABL2A AGAP6 CTU1 MCM3 GABPB1 CIAPIN1 POLR1A LSG1 SLU7 CDCA8 ABCF1 LIMS3
CLSPN PISD GPN3 SRP9 EBNA1BP2 DCTN3 UAP1 CEBPZ NACA NAA10 H2AJ CHMP5 TP53BP2 NSMCE4A LAGE3 DDX24 NDC80 ARHGEF35 TAF1 MT1HL1 RRP7A SLC4A7 NPAT TGS1 PKM
IARS2 TAF1C NOL8 LSM10 FOSL1 ARGLU1 TRIM49D1 SLC3A2 WDR24 NUP98 H2BC13 FANCA GNB1L ZNF285 ARF1 DDX41 SMS NUFIP1 UBE2L3 NOP53 SEPHS2 PRPF6 SNAPC5 NOL12 E2F1
RPAP2 TSR1 KLF5 RBM22 TMEM183A VHL NUP62 TIMM9 MT1B HSPE1 CIP2A AIRIM DHX9 LSM6 CFAP298 HUS1 NUP54 RTF1 TSEN54 TUBGCP5 EIF5B NFYC CAND1 SETD1A DHX35
SRRM1 MLST8 H2BC11 729574 ORC3 NOP14 TADA2A GNL2 SLC25A38 PRR13 MAEA RICTOR BRAP DPY30 GTF2H4 GTF2A1 IMPDH2 LUC7L2 IST1 ALG10B POP4 NOPCHAP1 LIN54 SSB ATP5F1B
TMEM258 RPAIN LIMS1 KRTAP10-6 MED10 TIMM10 TSEN2 CCT4 CNOT1 COX17 HNRNPH1 RPP14 PRDM10 TADA3 H2BC6 DCTN6 VPS35 YPEL5 INTS1 MED21 RBM8A ZBTB17 TRAPPC2 FNTB FIP1L1
BANP ACOX1 GNL3L LDHA DHX36 SMG6 URB2 PRP4K SLTM BTF3 RFT1 TTI2 PARD6B TAF1A PMPCB TIPIN PAX8 ARHGAP11A COG3 TVP23C HSCB TMA16 FKBP1A KIF4A ZNG1C
MTRF1L PTK2 UBA5 CACTIN NCAPD2 SRP14 ANLN RNPS1 ORC5 RAD9A KANSL1 NOP10 MPHOSPH6 DDX52 NSMCE2 PNPT1 BRD8 HAUS5 BLM SBNO1 ALG13 RBMX2 TCP1 CPOX CDC40
PEX5 BUB1 RBM42 LETM1 INO80 RPS10 EIF4ENIF1 CCDC12 INTS3 AP3M1 THAP5 GINS3 MRPL36 UQCRC1 SHQ1 NELFB HBS1L DDA1 MBTPS2 CTU2 NDUFB3 RMI1 GGTLC1 CHCHD4 PNN
RMP64 SGO1 EIF1 DBF4 PRPF3 AK4 RIF1 PTTG1 VMP1 NBAS METTL14 COX6B1 GTF2F1 WAPL RPS19BP1 TTI1 DNAJC19 PNISR UBE2NL TAF8 GTF3C3 SRCAP LEO1 NDUFC2 MARS2
SLC7A5 NOTCH2NLA SSX4 GFER SDHD CCDC86 UQCRFS1 HGS SUPT4H1 FANCC CERS2 FANCE NOM1 PDCD11 RAB1A MIOS GEMIN6 PIK3C3 COG4 INTS12 ELOF1 BANF1 MRPL57 IDI1 PA2G4
RRAGA LCE2D KRTAP4-8 COX7C COG1 DDX46 HSPA5 CCNT2 SRSF10 NCAPH FANCF ERCC6L E4F1 DCTN5 HIGD2A ELP2 SRSF6 ZC3H11A KRTAP9-6 ZFC3H1 PLA2G12A KRTAP9-2 NAA25 MRPS18C EEF1G
EIF4G1 CCNB1 KRTAP21-1 PRPF39 PKN2 SMARCE1 POLD2 GMNN EIF3M KRTAP12-4 CRCT1 NUP153 GTF2H2 ZCCHC9 SMURF2 CNOT7 KRTAP5-11 SNRPB2 UFC1 UBE2H H2AC12 CRIPTO WDR7 EIF5AL1 URM1
SNRNP200 POTED REV3L SNRNP40 SMG5 ARHGAP29 DUXA ITGB1 KTI12 TUT7 MRTO4 RPL37 PSMG1 SYVN1 COX20 UBA6 SOX17 SEC61B VBP1 FAM168A ISCA2 LYPLA1 RTEL1 PRAC1 LCE2C
DICER1 ZBTB11 FANCL FBLIM1 EGR2 CHCHD3 GLMN SSX2 RBM39 COX19 NOB1 PARD3 THOC7 TELO2 UTP14A COMMD3 ATL2 EXOC2 SNRNP35 PSMD8 PPAN-P2RY11 PIGY SKA3 FH WDR55
PCBP1 KRTAP4-11 VPS13D PPA1 TIMCC MRPL46 RBM18 USP5 SLBP ANAPC11 WNK1 FBXO11 SFSWAP CDCA5 MED1 PIGH NAE1 RBMXL1 CSDE1 CRKL AKR1B15 ARPC3 SEC63 STX18 RPP40
EIF3K RPE NASP ESF1 ZNF85 SOX9 WDR74 TRIM73 AURKA SMARCA5 ZNF492 SUGT1 CDC6 DAP3 ARF6 TBL1XR1 BACC1 ANAPC15 TLN1 SMG7 HAP1 COQ3 SRP72 NDUFB9 TIMM22
ATP5F1D POM121C SUMO1 NELFA OIP5 DNAJA1 NFIB H2AZ1 PFDN1 RFC1 DDX11 CNOT9 SPRR2G XPO5 PREPL OTOP1 NFS1 CTAG1B THAP1 KMT2D CENPI ATP5ME FANCB XAGE3 INO80B
E2F3 SPDYE1 ZNHIT6 NSUN4 SEC16A ZNHIT3 PRCC ATP5MC2 RARS1 EIF1AY PRRC2C PPAT ABCD1 ATG9A PSMC2 NUP58 WWTR1 MED12 PRB4 NOLC1 ZNF638 MOCS3 NFYB SEC61A1 ATP6AP1
KAT5 TAF1D ZC3H13 DPM3 KRTAP10-4 TBCE PHF5A GAB2 ANP32B PTMS RPL10 XPO1 RNF19A TRMT6

Screen: Cell-essential genes in JHOS-2
Genes with a Scaled Bayesian Factor (BF) greater than 0 were identified as fitness genes (hits) for this cell line in this CRISPR screen. The modified BAGEL analysis computed gene-level BFs by the sgRNAs by averaging them instead of summing them. A 5% FDR threshold was used.
Cells: JHOS-2 (Ovary Adenocarcinoma Cell Line)
Setup: Timecourse, 14 Days
Phenotype: cell proliferation
